Organism: Homo sapiens
Source: Enrichr library LINCS L1000 Chem Pert
Set type: genes differentially expressed after treatment with a drug or compound
Resource: https://clue.io/

Up-regulated or higher (49):
- AKR1C2 (aldo-keto reductase family 1 member C2)
- CEBPA (CCAAT enhancer binding protein alpha)
- C3 (complement C3)
- NR3C1 (nuclear receptor subfamily 3 group C member 1)
- PTN (pleiotrophin)
- BECN1 (beclin 1)
- IGFBP3 (insulin like growth factor binding protein 3)
- COL3A1 (collagen type III alpha 1 chain)
- CCL5 (C-C motif chemokine ligand 5)
- NPTX2 (neuronal pentraxin 2)
- SYBU (syntabulin)
- BCL6 (BCL6 transcription repressor)
- KRT23 (keratin 23)
- AKR1C1 (aldo-keto reductase family 1 member C1)
- TAF1D (TATA-box binding protein associated factor, RNA polymerase I subunit D)
- TWIST1 (twist family bHLH transcription factor 1)
- SUSD4 (sushi domain containing 4)
- AKR1C3 (aldo-keto reductase family 1 member C3)
- ALOX5AP (arachidonate 5-lipoxygenase activating protein)
- ELANE (elastase, neutrophil expressed)
- RGS5 (regulator of G protein signaling 5)
- BHLHE41 (basic helix-loop-helix family member e41)
- DNAJC12 (DnaJ heat shock protein family (Hsp40) member C12)
- CLDN10 (claudin 10)
- FAS (Fas cell surface death receptor)
- SLC11A2 (solute carrier family 11 member 2)
- B4GALT5 (beta-1,4-galactosyltransferase 5)
- SPATA20 (spermatogenesis associated 20)
- DUSP4 (dual specificity phosphatase 4)
- NR4A2 (nuclear receptor subfamily 4 group A member 2)
- PTX3 (pentraxin 3)
- CXCL8 (C-X-C motif chemokine ligand 8)
- EML3 (EMAP like 3)
- ABHD4 (abhydrolase domain containing 4, N-acyl phospholipase B)
- SLPI (secretory leukocyte peptidase inhibitor)
- INSR (insulin receptor)
- MSLN (mesothelin)
- SCG2 (secretogranin II)
- WT1 (WT1 transcription factor)
- LCN2 (lipocalin 2)
- PRPF4 (pre-mRNA splicing tri-snRNP complex factor PRPF4)
- TCFL5 (transcription factor like 5)
- AHSA1 (activator of HSP90 ATPase activity 1)
- SPRY1 (sprouty RTK signaling antagonist 1)
- RAB4A (RAB4A, member RAS oncogene family)
- IRS2 (insulin receptor substrate 2)
- GAS1 (growth arrest specific 1)
- CHGB (chromogranin B)
- RGS2 (regulator of G protein signaling 2)

Down-regulated or lower (67):
MTSS1, DLGAP5, CCNA2, SLC26A3, GNAI1, IGFBP5, HLA-DQA1, RIN2, CENPF, GNG11, C1QB, AURKA, CSRP2, FOXF1, HMMR, CDKN1B, CENPA, HMGB2, CAV2, SRI, GPRC5A, DHRS2, TMSB15A, AZGP1, AGR2,
CDC20, CDCA3, PRKAR2B, NEK2, ALDH1A1, CEP55, ICAM1, TUBB6, PLK1, PTTG1, ANO1, BUB1, LIPG, ACADL, ADM, UCP2, CDC25B, CDH3, ID3, TOP2A, EFEMP1, CCNB2, UBE2S, CLIC4, TOX3,
TGFBI, LOXL2, ITGA6, NUDT4, BIRC5, PRC1, KRT15, KRT20, HES1, EBP, NID1, YWHAE, TFF3, F3, PFKFB3, SCUBE2, KDM3A

Set: LJP005 BT20 24H-CYT387-10
